# Genes Up-Regulated By HSP90 Inhibitor In Quadriceps Of Hsf1 KO Mice GSE95602

Organism: Homo sapiens
Source: Enrichr library HDSigDB Human 2021
Set type: gene signatures collected for Huntington's disease research
Resource: https://www.hdinhd.org/

Genes (36):
- RAB19 (RAB19, member RAS oncogene family)
- SLC7A5 (solute carrier family 7 member 5)
- PCDH8 (protocadherin 8)
- SMARCB1 (SWI/SNF related BAF chromatin remodeling complex subunit B1)
- SLC2A2 (solute carrier family 2 member 2)
- DISP3 (dispatched RND transporter family member 3)
- SLC1A4 (solute carrier family 1 member 4)
- COL9A1 (collagen type IX alpha 1 chain)
- PTPRF (protein tyrosine phosphatase receptor type F)
- CHRM4 (cholinergic receptor muscarinic 4)
- ESCO2 (establishment of sister chromatid cohesion N-acetyltransferase 2)
- SLC7A1 (solute carrier family 7 member 1)
- DUSP14 (dual specificity phosphatase 14)
- PACSIN2 (protein kinase C and casein kinase substrate in neurons 2)
- ARL14EP (ARF like GTPase 14 effector protein)
- CALR4P (calreticulin 4, pseudogene)
- PLEKHF2 (pleckstrin homology and FYVE domain containing 2)
- LRR1 (leucine rich repeat protein 1)
- DKKL1 (dickkopf like acrosomal protein 1)
- IL21R (interleukin 21 receptor)
- TRIB3 (tribbles pseudokinase 3)
- RPL35A (ribosomal protein L35a)
- SLITRK4 (SLIT and NTRK like family member 4)
- GULOP (gulonolactone (L-) oxidase, pseudogene)
- ARHGAP36 (Rho GTPase activating protein 36)
- LRAT (lecithin retinol acyltransferase)
- CACNA1B (calcium voltage-gated channel subunit alpha1 B)
- LAMP5 (lysosome associated membrane protein 5)
- XPOT (exportin for tRNA)
- SESN2 (sestrin 2)
- OMG (oligodendrocyte myelin glycoprotein)
- CLIC4 (CLIC family member 4)
- ST8SIA1 (ST8 alpha-N-acetyl-neuraminide alpha-2,8-sialyltransferase 1)
- CEBPG (CCAAT enhancer binding protein gamma)
- LPAR6 (lysophosphatidic acid receptor 6)
- MTHFD2 (methylenetetrahydrofolate dehydrogenase (NADP+ dependent) 2, methenyltetrahydrofolate cyclohydrolase)

Study: GSE95602
